Gene list: CRCGN009_HEPG2_24H:I04
Species: Homo sapiens
Database: Harmonizome dataset Carcinogenome Chemical Perturbation Carcinogenicity Signatures
Description: disodium 4-amino-3-((e)-{4'-[(e)-(2,4-diaminophenyl)diazenyl][1,1'-biphenyl]-4-yl}diazenyl)-5-hydroxy-6-[(e)-phenyldiazenyl]-2,7-naphthalenedisulfonate 2.56 um perturbation at 24 h in HEPG2 (Carcinogenome)
Set type: small molecule perturbation
Association: gene-small molecule perturbation associations by differential expression of gene following small molecule perturbation
Measurement: gene expression by L1000 assay

Increased expression (27):
- INPP4B (inositol polyphosphate-4-phosphatase type II B)
- UBQLN2 (ubiquilin 2)
- NOTCH1 (notch receptor 1)
- HERC6 (HECT and RLD domain containing E3 ubiquitin protein ligase family member 6)
- RRS1 (regulator of ribosome synthesis 1)
- ADGRE5 (adhesion G protein-coupled receptor E5)
- LCN2 (lipocalin 2)
- CARMIL1 (capping protein regulator and myosin 1 linker 1)
- ABCC5 (ATP binding cassette subfamily C member 5)
- PLS1 (plastin 1)
- P4HTM (prolyl 4-hydroxylase, transmembrane)
- CHN1 (chimerin 1)
- KLHL9 (kelch like family member 9)
- EPHA3 (EPH receptor A3)
- MAMLD1 (mastermind like domain containing 1)
- MYLK (myosin light chain kinase)
- NENF (neudesin neurotrophic factor)
- STIMATE (STIM activating enhancer)
- HLA-DRA (major histocompatibility complex, class II, DR alpha)
- GPER1 (G protein-coupled estrogen receptor 1)
- CCL2 (C-C motif chemokine ligand 2)
- ATP11B (ATPase phospholipid transporting 11B (putative))
- GARRE1 (granule associated Rac and RHOG effector 1)
- ANO1 (anoctamin 1)
- RAB11FIP1 (RAB11 family interacting protein 1)
- TBP (TATA-box binding protein)
- DNMT3A (DNA methyltransferase 3 alpha)

Decreased expression (29):
TLR4, TSEN2, PCNA, CDC20, TLCD3A, GOLT1B, ZDHHC6, ZMIZ1, LAP3, TM9SF3, DHRS7, ZNF586, CSK, CDKN1B, RPS4Y1, ITGB1BP1, TM9SF2, NGRN, OXA1L, FBXL12, CCNB1, TBC1D19, EIF5, CASP7, RNF167,
LDHD, PECR, GNAS, WASHC4
